Gene list: BRD-A90451247_KU-60019_A549_24_h_10_um
Species: Homo sapiens
Database: Harmonizome dataset LINCS L1000 CMAP Signatures of Differentially Expressed Genes for Small Molecules
Set type: small molecule perturbation
Association: gene-small molecule associations by differential expression of gene following small molecule perturbation
Measurement: gene expression by L1000 assay

Increased expression (18):
- CPE (carboxypeptidase E)
- ZHX2 (zinc fingers and homeoboxes 2)
- CHST15 (carbohydrate sulfotransferase 15)
- INSIG1 (insulin induced gene 1)
- ACKR3 (atypical chemokine receptor 3)
- PTGS2 (prostaglandin-endoperoxide synthase 2)
- VAT1 (vesicle amine transport 1)
- SQLE (squalene epoxidase)
- CELF2 (CUGBP Elav-like family member 2)
- MSMO1 (methylsterol monooxygenase 1)
- NT5E (5'-nucleotidase ecto)
- GREM1 (gremlin 1, DAN family BMP antagonist)
- PLXNA1 (plexin A1)
- SULF1 (sulfatase 1)
- ALDOC (aldolase, fructose-bisphosphate C)
- FDFT1 (farnesyl-diphosphate farnesyltransferase 1)
- NPC1 (NPC intracellular cholesterol transporter 1)
- HTRA1 (HtrA serine peptidase 1)

Decreased expression (9):
- MYCBP (MYC binding protein)
- CSE1L (chromosome segregation 1 like)
- ATF5 (activating transcription factor 5)
- FKBP11 (FKBP prolyl isomerase 11)
- SRGN (serglycin)
- NUP98 (nucleoporin 98 and 96 precursor)
- MAGEA6 (MAGE family member A6)
- MAGEA3 (MAGE family member A3)
- GRWD1 (glutamate rich WD repeat containing 1)
